CPC002 HCC515 24H-parthenolide-10.0
Homo sapiens, Enrichr library LINCS L1000 Chem Pert

Set type: genes differentially expressed after treatment with a drug or compound
Resource: https://clue.io/

Up-regulated or higher (55):
RNF34 AURKA NXT1 LAMB4 AGRN CDHR1 PMAIP1 BAG3 SYNGR3 TSPOAP1 HEBP1 CD84 ANKRD12 ECEL1 ZNF287 BAX BCKDK CDK10 CLEC4M TMT1A LYRM1 NPRL2 ALDOB CANT1 ERG
SMC1A MVB12B POLD4 GNAI2 NR0B1 CLN3 EP300 DMAC2 PMM2 HNRNPH2 CRBN ERLIN1 DDX19A ADA LTA CEP57 VPS28 CD81 GAPDH HLTF NPEPL1 HLF AIMP2 HTR5A PTK2B
NR0B2 ERBB3 CDC14B INVS KAZALD1

Down-regulated or lower (56):
RPAIN CDC14B NRP1 HSPA1A NPBWR2 PPIA ENPP1 PHC1 ADH5 DPT EEF1A2 ATXN1 RARB NRG1 BRD3OS PPP6R1 COPS8 CDKN2D DTX2 COL16A1 ITGA6 COL10A1 KRT31 CEP164 RADX
ZNF10 BNIP3 EID1 DBP PPP1R17 ANAPC5 LHFPL6 PNLIPRP2 MARS1 EHD4 ATN1 EPS8 COPS7B PPFIBP2 PUF60 COCH HTR3A IDH3G IDH3B EPS8L1 KCND3 SATB1 PMP22 IL22RA1 C1QA
L1CAM DNAJB4 FKBP14 TMEM106C L1TD1 DNPH1
